Organism: Homo sapiens
Source: Enrichr library L1000 Kinase and GPCR Perturbations
Set type: genes differentially expressed after knockdown, knockout, mutation or overexpression of the named gene
Resource: https://clue.io/

Up-regulated or higher (300):
ACADL, ACOX3, ADAM22, ADAMTS13, ADAT1, ADCK2, AGK, ANGEL1, ANP32A, AP4E1, APC, APH1A, ARHGAP11A, ARL15, ASMTL-AS1, ATG3, B3GALT2, B4GALT1, BAIAP2L2, BAX, BPESC1, C9ORF38, C9orf40, CABP2, CACNA1G,
CACNB2, CAD, CBX5, CCDC144A, CCDC181, CD38, CDKL1, CDKN2D, CEND1, CERNA1, CFAP43, CHTOP, CLEC7A, CNNM4, COL4A3, COLGALT1, COQ9, CRYBB2P1, CSH2, CSHL1, CSN2, CST4, CUEDC2, CYLC1, DBF4B,
DCAF4, DCC, DELEC1, DIAPH2-AS1, DIO2, DIPK2B, DKFZP434A062, DLG2, DNAH9, DNAJC15, DOK4, DOT1L, DPY19L1P1, DRC3, DYNC2LI1, EEA1, EIF1AX, EIF5A2, ELF2, ELOC, EMC2, ENTPD1, EPB41L1, ERI2, EXOC6B,
EXOSC2, FAM76A, FANCE, FBXO3, FBXO4, FCHO1, FKBP14, FLG, FOSL2, FOXE3, FXN, GABBR1, GALR1, GART, GFI1, GINS3, GK, GLI2, GLS, GLT8D2, GM2A, GNAI3, GOLGA1, GON4L, GPATCH4,
GPR107, GPR75, GRIA1, GRM2, GSTM1, H2BC3, H4C13, H6PD, HCFC1, HERC4, HGF, HHEX, HLA-A, HNRNPC, HOXD11, HPS4, HSBP1, HSPA6, IL10RB, IMMT, IMPDH1, IMPG1, INTS3, IRF2, ITGA2B,
ITGB1BP1, KCNJ15, KCNV1, KDM4C, KIAA0485, KLF8, KMT2D, KRAS, KRTAP5-8, LALBA, LINC00328, LOC100130354, LOC100507619, LRP1B, LRRC37A3, LRTM1, M6PR, MAD1L1, MANEA, MAP1A, MAP2K6, MARCHF5, MED27, METTL25B, MGAT1,
MIPEP, MOB1A, MOB3B, MOGAT2, MPZL2, MRPS18A, MTHFD2, MTOR, MYLK, MYOZ1, NASP, NDRG4, NEIL1, NF2, NHERF4, NIF3L1, NOC3L, NR1H3, NR2C2, NR5A1, NRDE2, NRIP2, NTN3, NTRK3, NUDT21,
OBSL1, OCLM, ORC3, OXSM, PCBP2, PCCA, PCDH11Y, PCDHB1, PCGF3, PDAP1, PDCD11, PEX5, PHKG2, PHLDA1, PID1, PIGF, PIMREG, PIP, PLA2R1, PLEK, PLXNB3, PMFBP1, PNP, POLE3, POLR2J2,
POLR3C, PRCP, PRDX2, PRKACG, PRKD1, PRPF38B, PSG11, PSMA3, QTRT1, RAB29, RAB31, RAB9BP1, RAD52, RASAL2, RASGRP2, RASGRP3, RASSF1, RINT1, RLN1, ROM1, RRH, RUNX1, SAXO6, SBSPON, SCN4A,
SCN9A, SEC14L5, SF3B3, SFXN1, SGF29, SH3GLB2, SHOX, SLC28A2, SLC30A4, SLC5A4, SLC7A10, SLCO1A2, SMCHD1, SMIM2, SOX18, SPINT3, SQLE, ST3GAL5, STAU1, STEEP1, STK10, STN1, STYXL1, SYNE3, TAF6L,
TAL1, TBC1D2B, TBX21, TCF25, TCTN1, TERT, TGFB1I1, THSD4, TJAP1, TMED9, TMEM123, TMEM143, TMEM158, TMEM231, TMEM40, TMEM70, TNFRSF8, TNP2, TOMM70, TPR, TRIM17, TRIP11, TRPA1, TSEN2, TSR1,
TTC12, TUBA3D, UBE2K, UCHL5, UCKL1, UFSP2, UROS, USB1, USPL1, VHL, VILL, WNT5A, ZC3H15, ZNF195, ZNF197, ZNF235, ZNF32, ZNF440, ZNF484, ZNF507, ZNF562, ZNF710, ZNF76, ZSCAN18, ZSCAN26

Down-regulated or lower (300):
DPYSL4, GDAP1, TRAF3, HTR1F, PLPPR2, RPS24, PI4K2A, PLEC, TPT1, RARA, LEPROTL1, RUNX2, GATA1, TARBP1, NFKB2, DCBLD2, DNAJB5, ATF5, ZNF771, FEM1C, GPR22, GPX3, PSMC3IP, PGM1, PKLR,
URGCP, BSG, ZNF609, SLC67A1-AS, ARHGEF40, SLC14A2, ATF6, LTBP4, GTF2A1, NOL12, TBX5, PAFAH1B2, RTN4, PIK3C3, CDC14A, H3-4, RPL19, RAMP2, PPP1R37, TASP1, ATP2A2, ARR3, R3HDM4, NEDD4L, KMT2A,
MELTF, ZCCHC8, PLEKHM2, PMPCA, MISP, INPP5J, HINT1, SRP14, VPS28, ZFP36, PTK6, PLCB2, KDM5B, TRIM46, ART4, MFAP4, CTRL, MIA3, AQP2, STAM, CPSF1, CPLX2, CFL1, UBIAD1, POU2F1,
RHOD, MRPL57, ESRRB, RSRC2, CASP9, C2CD2L, TOPORS, AP5Z1, CYP1A2, RDH16, PRKAR2A, SPSB3, UCP3, NENF, ROS1, GPR50, CABP1, BMP1, H3-3B, SCAND2P, OR12D2, PIGH, CAMK4, TBCE, NEU2,
FN3K, CASR, MACF1, KIR3DX1, TBX2, FEV, PKNOX2, CES3, AURKC, SOX1, LONRF3, MAST1, FLJ13224, KYAT1, PLXNA3, ZDHHC14, GNB2, RAB6A, TMEM131, GIGYF2, GATA3, AMDHD2, PRKACA, ASTN2, WDR7,
WRAP53, CLCN7, SNW1, TMEM140, FZD8, SLC25A44, RPS20, PVR, STMN1, NRDC, ASGR2, SGK2, EEF1A1, RAB3GAP1, SIT1, SAMD4A, PRSS3, PPP2R5A, COMMD9, PHLDA2, ZNF711, ABCD1, SPEN, PIP5K1C, RNF126P1,
OR52A1, GPR32, GCGR, PRKCE, AIRE, KCNS1, HAGH, C12orf43, KIF1C, TPCN1, PML, KIN, TMEM151B, ATP6V0E1, TRIM28, IPCEF1, TCF15, NKX2-8, ZFYVE26, ARB2A, CSDC2, NECTIN1, CA5A, ATP6V1D, MRPL52,
HPD, ALX1, RPP38, LAIR2, UNC119, RPL10L, PEPD, COX6A1, ANKS1A, MIF, CACTIN, SAC3D1, SNX5, REEP5, DIAPH1, TMEM59L, RBMS3, EDA2R, BAIAP2, LMO1, H2AC13, SEC61A1, NCOR2, TUB, FSCN2,
ATF4, BTN2A2, DCLRE1B, GLP2R, TBX4, MEN1, NAA40, SNTG2, CYTH3, HES2, ABI1, TRAF4, IGF2-AS, ZNF211, OPN1SW, EIF1, PNPLA3, CEP104, TICAM1, RPS13, KCNE1, GNAI2, SGSM2, SLC9D1, ERC2-IT1,
RPL21, PKD1, PUM1, SYNGR4, ENO2, CRHR2, C1QB, PPIA, TIMP3, UBE2D2, CFAP70, ZNF669, OSGEPL1, TLE3, CLDN9, FUS, LTC4S, SNX29, HOXA1, SPPL2B, ERAL1, TMOD3, AFF4, PTPN2, PARVB,
CYP2D6, SMARCD1, ABAT, SLC9A1, ADGRE5, PRDM16, CLSTN1, MASP2, RHOT2, SYNE2, SEC14L4, NCKAP1, UCP1, AQP6, DAG1, MTR, KRT84, MYBPC3, CHST7, TRD, CNTFR, MACO1, KAT6A, EEF1G, LZTS3,
L1CAM, OTUD7B, DSTNP2, KCNC1, ABCB9, RAB3D, KLKB1, GPT, ATP6AP1, TGFB2, TREH, MED31, POLDIP3, SECISBP2, CHRNE, MGAT4A, ZDHHC6, KDM4D, CLDN14, BAZ1B, GEMIN7, ATP5F1A, AVPR1A, HNRNPU, AAK1

Gene set: P2RY12 knockdown 96h HT29
